Set: K562 RAMELTEON 1ΜM 24H
Species: Homo sapiens
Database: Enrichr library Sciplex Drug Perturbation Signatures 2025
Set type: genes differentially expressed after treatment with a drug or compound
Resource: https://jaspar.elixir.no/

Up-regulated or higher (499):
AAMDC, ABCA3, ABL1, ABL2, ABO, ACAP3, ACSL3, ACTN4, ACTR3C, ADAM17, ADAMTS3, ADAMTSL4, ADCY7, ADGRB3, ADH5, AFG2A, AGAP1, AK2, AKAP8L, ANAPC16, ANO10, AOPEP, APPBP2, ARCN1, ARFGEF1,
ARHGAP11B, ARHGAP15, ARHGAP18, ARHGEF12, ARID3A, ARID4A, ARID4B, ARL15, ARRB1, ATL2, ATM, ATP11C, ATP1A4, ATP1B3, ATP7A, ATXN3, ATXN7, B4GALT5, BAZ2A, BBLN, BCAP31, BMAL2, BPTF, BTN3A3, CA8,
CALU, CAMTA1, CASS4, CD58, CDC25A, CDC27, CDC37, CDC42BPA, CDC42BPB, CDCP1, CDH12, CEBPZOS, CENPL, CEP170, CFAP251, CFAP70, CHD1L, CHD6, CHD9, CHST11, CISD1, CLEC16A, CLIP1, CLTC, CMC4,
CNBP, CNNM2, CNTNAP2, COA1, COMT, CR1L, CREB1, CREB3L1, CREB3L2, CRPPA, CUL3, CUL5, CUX1, DBF4, DCP2, DDHD1, DDX56, DDX6, DEPDC1B, DGKD, DKC1, DLGAP4, DNAJC11, DNAJC16, DNAJC6,
DNAJC9, DNMT1, DOCK8, DOT1L, DPEP2, DST, DYRK1A, EAPP, ECD, ECE1, EEF2K, EFCAB10, EIF4E, EIF4G3, ELMOD3, ELP4, EP400, EPB41, EPC1, EPHB6, EPS15, ERBB4, ERP29, ESRRB, EZR,
FAM13B, FAM168A, FAM199X, FAM222B, FAM78A, FASN, FBXL13, FBXL17, FBXL20, FBXO22, FBXO42, FBXW11, FHIT, FKBP5, FLNB, FNBP1, FRYL, FUBP3, FYB1, G3BP2, GALK2, GALNT5, GATA2, GATA3, GBE1,
GCLC, GCLM, GDNF, GNAQ, GNAS, GNGT1, GNPDA1, GNS, GOLGA2, GPBP1L1, GRTP1, GTF2F2, GTF2IRD1, GTF3C4, GTPBP4, HBA1, HBA2, HBE1, HBG1, HBG2, HBZ, HDAC4, HDLBP, HERC2, HIPK1,
HMGCR, HP1BP3, HSDL2, HSF1, HYOU1, IDH1, IGF2BP3, IGF2R, IGSF1, ILRUN, IMMP2L, INVS, ITGA5, JARID2, KDM5B, KIAA0232, KIAA1958, KIF13A, KIF2A, KLHL20, KMT2E, KRT19, LAPTM4B, LARP1, LARP4,
LARS1, LATS1, LDHD, LMBR1, LPIN1, LRCH3, LRP10, LRRC7, LRSAM1, LTBP1, LUC7L, LUC7L3, LUZP1, MACO1, MAD1L1, MAML2, MAN1A2, MAP2K1, MAP4, MAPKAPK2, MBNL2, MBTD1, METAP2, MGAT5, MIA2,
MICAL2, MICU1, MIMS1, MOB3A, MRTFA, MTPN, MVD, MYH10, MYO16, MYO18A, MYO9A, MYO9B, N4BP1, NAP1L4, NBAS, NCAPG2, NCOA1, NCOA3, NCOA4, NDUFAF2, NEBL, NEDD4L, NEK7, NFAT5, NLK,
NOP14, NPC1, NR6A1, NRIP1, NSD3, NUCKS1, NUDT4, NUP153, NUP62, NUP88, OPA3, OXA1L, OXSR1, P4HA1, PAFAH1B2, PAN3, PAXBP1, PBRM1, PCM1, PDE3B, PDE7A, PDIA5, PDIA6, PEAK1, PGK1,
PGRMC2, PHACTR4, PISD, PKP4, PLA2G12A, PLCL1, PLXNA1, POGZ, POLK, POU2F1, PPFIA1, PPIG, PPM1D, PPM1E, PPP1R12A, PRAME, PRKAR2A, PRKCA, PRKCB, PROC, PRR11, PRRC2C, PSMA1, PSMB1, PSMC2,
PSMD12, PTDSS1, PTK2, PTP4A2, PTPN4, PTPRM, PUM2, QKI, QPRT, R3HDM2, RAB1A, RAB28, RAB31, RAB3GAP1, RAB6A, RABGAP1L, RAD23B, RAI14, RAP1A, RAPGEF1, RB1CC1, RBFOX2, RBM10, REDIC1, RELN,
RERE, RFX7, RHBDD1, RHOQ, RIOK3, RLF, RMND5A, RNASEH1, RNF149, RNF157, RNF19A, RNF216, RNF24, ROBO2, RPL32, RPL37A, RPL7, RPL7A, RPN1, RPRD1A, RPS2, RPS23, RPS6KA3, RPS6KC1, RSRP1,
RTF1, RTF2, RUNX1, SAMD8, SATB2, SCAF11, SEC24A, SENP1, SEPTIN6, SERPINA2, SESN2, SF3B3, SFPQ, SGMS1, SIK3, SLC16A1, SLC25A13, SLC25A37, SLC27A2, SLC31A1, SLC35E3, SLC35H1, SLC39A6, SLC44A5, SLCO2B1,
SLMAP, SMARCA4, SMARCA5, SMARCC1, SMARCC2, SMC3, SMURF1, SNX3, SNX6, SORT1, SOX6, SPAG9, SPATS2, SPINDOC, SPTB, SPTSSB, SRBD1, SRPK2, SRSF10, SSB, SSR2, SSX2IP, ST3GAL2, ST8SIA6, STAT2,
STRBP, STRN3, SUPT3H, SUPV3L1, SYNJ2, SZT2, TANGO2, TANK, TAOK3, TBC1D22B, TBC1D4, TBL1X, TENM1, TET1, TET3, TFPI, TFRC, THRB, TJP2, TLK1, TLK2, TMEM131L, TMEM165, TMEM267, TMEM63A,
TMOD1, TNFRSF1B, TNPO3, TNRC6B, TOP1, TOX4, TPT1, TRAPPC9, TRIM24, TRIP11, TRPC4AP, TRPS1, TSEN2, TSPAN5, TTC28, TTI1, TUBGCP2, TXNRD1, UBAC1, UBAP2, UBB, UBE2D3, UBE2G2, UBE2H, UBE2Q2,
UBQLN1, UBR1, UBXN7, UIMC1, UNK, UQCC1, USP1, USP15, USP20, USP24, USP34, USP54, USP9X, UTRN, VCL, VKORC1L1, VPS13B, VPS13C, VPS26C, WASF2, WASL, WDR26, WDR43, WDR59, WDSUB1,
WNT5B, WT1, XKR3, XPO1, XPO5, XPO6, XRCC6, YEATS2, YWHAB, ZC3H13, ZC3HAV1, ZFAND3, ZFPM1, ZFPM2, ZMIZ1, ZNF143, ZNF292, ZNF431, ZNF445, ZNF451, ZNF496, ZNF644, ZNF652, ZSCAN5A

Down-regulated or lower (500):
AAGAB, ACACA, ACLY, ACO2, ACSL4, ACTN1, ADD1, ADGRE5, AFF1, AFG3L2, AGO2, AGO3, AHI1, AKAP9, ALDH1A2, AMOTL1, ANAPC11, ANAPC5, ANKRD11, ANKRD27, ANTXR2, ANXA1, API5, ARF1, ARHGAP24,
ARHGAP6, ARHGEF6, ARIH2, ARL13B, ATG10, ATG5, ATP13A3, ATXN2, AZIN1, B2M, BCCIP, BCL2L1, BCOR, BCR, BDP1, BLTP2, BRAF, BRCA1, BRD2, BRD4, BRWD1, CALN1, CALR, CAMKK2, CAP1,
CAPZB, CARD11, CCDC12, CCDC137, CCDC57, CCDC6, CCDC91, CCNF, CCNY, CCT4, CDC25C, CDC42SE2, CDCA2, CDK13, CDK17, CDYL, CEMIP2, CENPC, CENPF, CENPP, CEP152, CEP57L1, CEP85L, CFAP20DC, CFLAR,
CKAP5, CLSPN, CMC1, CMIP, CMPK1, CNOT1, COASY, COMMD10, CORO1C, CRK, CSE1L, CTBP2, CTCF, CTDSPL2, CTNNBL1, CTPS1, DAPK1, DCAF1, DCAF10, DCAKD, DCHS2, DCTN5, DDIT4, DDX1, DDX50,
DEK, DGCR2, DGCR8, DHDDS, DHFR, DIP2B, DLGAP3, DMAC2L, DMTF1, DNA2, DNM2, DRC8, DSTYK, DTL, DYNC1H1, DYNC1I2, E2F3, EEA1, EHBP1, EIF3A, EIF3I, EIF3M, EIF4G1, ELOF1, ELOVL6,
ENO1, EPRS1, ESRRA, ESYT1, ETFA, EXOC6, EXT1, EZH2, F8, FAF1, FAM171A1, FANCI, FASTKD1, FBXO17, FBXO28, FDFT1, FER, FGF13, FLNA, FLT1, FNDC3B, FOXK2, FSCN1, FYCO1, GABPB1,
GABRE, GART, GATAD1, GCC2, GFOD2, GGA3, GLG1, GMDS, GNA12, GNAI3, GOLPH3, GON4L, GPC5, GPHN, GSE1, GTF2H3, H2BC8, H3-3B, HCFC1, HEATR1, HERC1, HIPK3, HLCS, HLTF, HM13,
HMGCL, HMMR, HNRNPA1, HNRNPF, HNRNPLL, HNRNPU, HOMER1, HSP90AA1, HSPA4, HSPD1, HSPH1, IARS1, IGBP1, IGF2BP1, ILF3, IMMT, ING3, IPO9, ITCH, ITFG1, ITPR2, JAK1, JAK2, KANSL1, KAT6B,
KATNIP, KAZN, KCTD11, KDELR2, KHDRBS1, KHSRP, KIAA0319L, KIAA0513, KIF18B, KIF24, KLHDC10, KLHL23, KMT5B, KPNA4, KPNB1, KRT8, KTN1, LARS2, LDAH, LDLR, LIN9, LMAN2, LNPK, LOC112694756, LRIF1,
LRP8, LRRC8B, LRRFIP1, LTBP4, LYRM2, LYRM7, MACF1, MAN1A1, MAPK1, MAPK6, MARCHF3, MARCHF7, MCAM, MCM6, MDN1, MED13, MED13L, MEIS2, MESD, METTL15, MFN2, MIB1, MICU2, MIPOL1, MKI67,
MMS22L, MON2, MPHOSPH9, MRPL1, MRPS16, MRPS27, MRPS31, MRTFB, MSI2, MTFR1, MTG2, MTHFD1L, MYB, MYO19, MYO1D, NAP1L1, NAPG, NARS2, NAV1, NCR3LG1, NEK8, NFIA, NFX1, NFYC, NOL9,
NPEPPS, NRDC, NSUN6, NT5C3A, NUP214, NVL, OAZ1, OFD1, P4HB, PAFAH1B1, PARD3B, PARVB, PCBP2, PCNT, PCSK6, PDCD11, PDCD6, PDE8A, PDIA4, PDS5A, PDXDC1, PDZD8, PFDN2, PHF14, PHF19,
PHKB, PI4KB, PIAS1, PIK3C2A, PLOD1, PMEPA1, PNPT1, POLE2, POLR1A, POT1, PPM1G, PPP2R5A, PPP2R5E, PRIM2, PRKAA1, PRKAR2B, PRKCSH, PRKD2, PRKDC, PRMT3, PRR16, PSMC3, PTGES2, PTGES3, PTH2R,
PTPN11, PTPRA, PUM3, PUS7, QSER1, RAB3GAP2, RAD18, RAD51B, RAD9A, RALGAPA1, RANBP10, RARS1, RAVER1, RBBP4, RBM19, RBM28, RBM6, RBMX, RBPJ, RCOR1, RFWD3, RHEB, RIPOR3, RNASE3, RNF138,
RNF4, ROCK2, RPL15, RPL19, RPL28, RPL30, RPL31, RPL7L1, RPL8, RPLP0, RPRD2, RPS15, RPS28, RPS4X, RPS5, RPS8, RPTOR, RSL1D1, RTN3, RTN4, RUFY1, SAMD4B, SAMSN1, SCFD2, SCLT1,
SCN9A, SDAD1, SEC11A, SEC23A, SEC24B, SEC24D, SEL1L, SENP5, SENP6, SERF2, SETD2, SETD5, SFI1, SFXN5, SH3D19, SHCBP1, SIPA1L1, SLC20A2, SLC25A1, SLC25A12, SLC2A3, SLC35D4, SLC39A11, SLC39A3, SLC6A8,
SLC7A5, SMAD5, SMAGP, SMARCAD1, SMG1, SMIM14, SMYD3, SPG11, SPIDR, SPPL3, SPRED1, SREBF2, SRPK1, SRRM1, SRSF4, STAG2, STAMBP, STK4, STON2, STT3A, SUCLG2, SUSD1, SYNCRIP, SYNRG, TADA3,
TAF12, TAF15, TAF8, TASOR, TASOR2, TCF12, TFCP2, TGOLN2, THADA, THRAP3, TIAM2, TIMM17A, TMBIM6, TMEM120B, TMEM168, TMEM209, TMPO, TNFAIP8, TNIK, TNPO2, TOP2A, TOP3A, TPR, TRAP1, TRAPPC13,
TRIM44, TRMU, TRPM7, TSEN15, TSLIG1, TTC7B, TYK2, TYW1, UBA2, UBE2J2, UBE2K, UBE2L3, UBE3A, UBL4A, UCHL5, UNC13D, UNKL, UPF1, VPS13D, VPS35, VPS36, VPS72, VWA8, WDR7, WRN,
WSB1, WWOX, WWP2, XIAP, XRCC5, XRN1, XRN2, YIF1B, YIPF4, ZBTB35, ZC3H4, ZCCHC7, ZDHHC14, ZFC3H1, ZFYVE9, ZMYND8, ZNF146, ZNF274, ZNF518A, ZNF609, ZNF611, ZNF75A, ZNRF3, ZYG11A, ZYX
